Exaptation Id Sines Staufen-Mediated GSE89588 1
Homo sapiens, Enrichr library RNAseq Automatic GEO Signatures Human

Study: GSE89588
Set type: genes differentially expressed between conditions of a GEO RNA-seq study

Up-regulated or higher (250):
ABCA2, ABCC4, ACTG2, ADAMTS1, ADAMTS5, ADAMTS6, ADCY3, ALCAM, ALDH18A1, ALMS1, ANGPTL4, APCDD1L, AREG, ARHGAP22, ARMCX4, ASPHD1, ATE1, ATP11C, ATP2B4, B3GNT5, B4GALNT4, BAALC, BASP1, BLTP2, C11orf24,
C12orf75, C1R, CA9, CACNA1A, CACNG7, CAPRIN2, CARS2, CASC3, CASK, CDCP1, CERCAM, CHGB, CHML, CHPF, CHSY3, CLASP1, CLIC4, CLMP, CLSPN, CNTNAP3B, COL7A1, CPNE3, CPT1C, CREB5, CXCL3,
CXCL5, DCLK1, DCN, DGKE, DHX40, DNM1, DNMT1, DPYSL3, EDIL3, EDNRA, EFNA5, EMP2, EPB41L5, FAM171B, FBLN5, FBN1, FERMT1, FLRT3, FMNL2, FNDC3A, GABBR1, GALNT5, GAS1, GCNT1, GDF11,
GFPT2, GLO1, GOLGA4, H6PD, HAS1, HAS2, HELLS, HHIP, HIF1A, HIVEP3, HS6ST1, HSP90AA1, HSPH1, HYOU1, ICMT, IDH3A, IFI6, IGFBP5, IL10RB, IL11, IL17RA, IL33, IL6ST, INPP5F, IPO11,
ITGA10, IVNS1ABP, KCNK2, KDELR3, KDM1A, KIAA0408, LAMP2, LIF, LRP8, LRRC8B, LRRC8C, LSM14A, LTBP1, MAPK3, MBOAT7, METTL16, MICAL1, MIOS, MMGT1, MOGS, MOXD1, MRPS6, MTMR4, MTPN, MYADM,
NCBP1, NDC1, NEGR1, NFASC, NHSL2, NID1, NLGN2, NLRC5, NOC3L, NR2F2, NREP, NRG1, NRP1, NT5DC2, NTM, NUDT15, NUP155, NUP43, OSGIN2, PABIR2, PABPC1L, PAQR5, PCDH9, PGM3, PHLDA1,
PHLPP2, PIGW, PJA2, PLAT, PLP1, PLTP, POGLUT2, POGLUT3, POLD3, POLR1A, POM121, POM121C, PPAT, PPFIA4, PPP1R14B, PRMT5, PRPS2, PRRC2B, PRRX1, PRUNE2, PTBP3, PTGFR, PTGS2, PTPRN, PTX3,
PUS7, PUS7L, PYGO1, RBM15B, RBPJ, RDX, REEP2, RNF144A, ROBO1, RP3-403A15.5, RPGRIP1L, SARM1, SCAMP1, SDC1, SEC63, SEMA4F, SERPINA1, SH3PXD2A, SLC14A1, SLC16A1, SLC22A17, SLC22A23, SLC23A2, SLC41A1, SLC6A15,
SLC8A1, SLIT2, SPHK1, SPOPL, SPTLC2, SRGAP3, SRPK1, STC1, STEAP1, STEAP3, STX2, SURF4, SV2A, SYP, SYT11, TBC1D4, TCEAL3, TENM4, TFPI2, THAP12, THBS2, THG1L, TLCD3A, TLN1, TMEM119,
TMEM184B, TMEM200A, TMEM201, TMEM209, TMEM50B, TNC, TNFRSF19, TNIK, TOMM34, TOP1MT, TPBG, TRIM25, TRMT6, UGP2, UHMK1, USP13, VAT1L, VCAN, VEGFA, WDR17, WDR36, XPR1, YES1, YWHAH, ZDHHC20

Down-regulated or lower (250):
SPART, PHLDA3, CTNNA1, CNR1, BAK1, VIM, RIN3, DPY19L1, AMOTL2, PDCD4, CYTH3, WBP1, GPX4, ANKRD52, RNF19B, TXNIP, SESN2, PLAU, PALMD, PPL, TNFAIP2, SMG5, STK24, SPARC, ARRDC2,
TFE3, DDIT4, IGBP1, SNAP23, STK40, GPSM3, B3GLCT, NINJ1, CALCOCO1, ATF4, SCRN1, BTG1, COX7A2L, ABHD4, FDFT1, TBCEL, CTSD, ITGA3, ALDH3B1, MTSS2, KCNE4, HTATIP2, STC2, DNAJC5, UBXN6,
DAAM2, EI24, ADM2, AKNA, TENT5B, AGTRAP, NAA60, PBXIP1, MT1E, DYRK1B, MYLIP, PHYHD1, RNF187, DCAF7, BAX, UACA, GADD45B, STAU1, SYNPO, CLDN7, ADGRG6, CARD16, SNAI1, LIMS1, RUSC2,
RPS27L, MORF4L1, SNX7, NYNRIN, ULBP1, TKT, TNFRSF14, ARID3A, NKIRAS2, CTB-50L17.10, AP5Z1, GDF5, KRT7, BCL2L13, OAF, CCNC, CLDN11, TGFBR2, LDB1, TRIP10, JDP2, CASP1, ERRFI1, TUBA4A, MLLT1,
SLC6A6, NAPA, SLC7A5, CREB3L1, CDC34, CMBL, GPX8, GABARAPL1, CALU, SESN3, H2AJ, SNHG32, BTG2, KRT18, WWP2, ABCC3, NT5E, PSAT1, IGFBP3, S100A10, PDK2, CCN1, KCTD20, NEK6, ANK3,
FOXN3, WNK4, ARHGDIB, PLK2, MXD4, RRAS2, MTCH1, CDH4, S100A11, GYPC, PDHX, CCN2, ST3GAL5, ATP13A2, PRSS23, SPRYD3, BCHE, SEC14L1, VAT1, CCDC80, GGT5, LRRC17, PEAR1, PRDM11, ECSCR,
PTTG1IP, MGLL, MARCKS, H2AC6, ANXA1, STARD7, ZFAND3, SOX13, TUBA1A, SLC7A11, RGS3, ASPH, ADD1, CDKN1A, CDKN2B, EPHA2, ANKRD1, CHAC1, CPA4, ATL3, TNFRSF10D, PIR, ARHGAP23, CXXC5, SFXN3,
TAX1BP3, NECAP2, SENP2, SERPINB2, RAPGEF3, NUPR1, BCAR3, CCND1, PXDC1, BCL9L, PAFAH2, DNAAF9, IL7R, EIF1, ASNS, IDH3B, CEP63, IGF2BP2, CTDSP1, INSIG1, PPP1R15A, ENG, ATN1, EHD1, PEX19,
C8orf58, CDKN1B, RBMS3, MARCHF8, ADGRG1, HOXA9, LASP1, TRAK2, PHC2, PRKAG2, NME1-NME2, TSC22D3, TPRG1L, CTDSP2, MRS2, JOSD2, MT1X, EIF3H, TGFBI, TNS2, FAM222B, FILIP1L, MKNK2, CRIP2, ATOSB,
UNC5B, CAP2, IRAK1, VTI1B, SPX, PCK2, SNCG, PTPN1, H1-0, CCND3, FBXW7, CASP4, AJUBA, LMBR1L, IER5L, PPP4C, TBC1D13, DDAH1, CDKN1C, APH1B, PEX6, WBP2, ATF5, TNFRSF10B, FURIN
